Set: Genes Up-Regulated In HD Markers In Human Motor Cortex (HG-U133B) E-AFMX-6
Species: Homo sapiens
Database: Enrichr library HDSigDB Human 2021
Study: E-AFMX-6
Set type: gene signatures collected for Huntington's disease research
Resource: https://www.hdinhd.org/

Genes (104):
ACKR3, ACSBG1, ADGRA3, ALDH1L1, ALDH6A1, APOE, AQP1, AQP4, ASPH, BAG3, BBOX1, BCL2, BDH2, BTG1, C4A, C4B, C4B_2, CHI3L1, DDIT4, DTNA, EDNRB, EFEMP1, EGFR, EMX2, ERBIN,
ETNPPL, EZR, F3, FAM107A, FERMT2, FGF2, FLCN, GEM, GFAP, GJA1, GMNN, GPC5, GRAMD2B, HEPH, HSPB1, ID4, IFITM2, IFITM3, IL17RB, ITGB3BP, ITPKB, KCNN3, LHX2, LPL, LRP4,
MAFF, MID1, MLC1, MT1X, MT2A, MYBPC1, N4BP2L2, NFKBIA, NOTCH2, NR2E1, NTRK2, NTSR2, PALLD, PAX6, PDE4DIP, PDLIM5, PLOD2, PLPP3, PLSCR4, PLTP, PNISR, PON2, PTCH1, RAB13, RAB31,
RGS20, RHOBTB3, SDC2, SDC4, SERPINA3, SLC14A1, SLC15A2, SLC1A3, SLC4A4, SLC7A11, SLCO1C1, SLCO4A1, SOX9, SPON1, STAG2, TAX1BP3, TBL1X, TBL1Y, TMEM176B, TMEM47, TMT1A, TOB1, TOB2, TP53BP2, TPD52L1,
TRIL, WLS, WWTR1, ZFP36L1
